Organism: Homo sapiens
Source: Harmonizome dataset LINCS L1000 CMAP CRISPR Knockout Consensus Signatures
Set type: gene perturbation
Association: gene-gene associations by differential expression of gene A following perturbation of gene B
Measurement: gene expression by L1000 assay

Increased expression (250):
CA2, DNAJA3, CXCL14, HBB, MAP7, SPINK2, ARHGAP29, CXCL12, ARMCX2, LMO2, LGALS13, BEX1, AQP1, SELENOP, PLIN2, SSBP2, MS4A3, DLK1, RGS5, MT1E, CTSG, CLC, HOPX, SRGN, CPVL,
RASSF2, STOM, MPO, PLSCR4, RNASE1, ZNF395, GAL, MAOB, ANPEP, PRDX2, CLU, BMP4, LOX, SRPX, CDKN2C, ADD3, SLC3A1, TFPI, ARHGDIB, RNASE2, PLPBP, HHEX, DEFA4, NRN1, PNMA2,
PRG2, MGLL, SPRY1, SLC26A3, PITX3, HILPDA, GOLM1, CYBRD1, FSTL1, IMPA2, CADPS2, SELL, PEG3, LAPTM5, BST2, ZDHHC6, SALL2, PBX1, PDGFD, NME4, LRP2, CEBPA, FABP4, EFHD1, SMARCA1,
CCNG1, GALNT6, GATM, KAZN, COL4A5, SORL1, ABCA8, XK, MRPS16, SPARCL1, RHOH, SLC6A8, CASP10, NDUFB6, PADI2, C1orf115, ADGRF5, C3, NHERF1, OXTR, ELANE, MALL, RAPGEF5, VIM, LGALS1,
NES, SPARC, MSN, MRPL17, EDN3, PPP1R3C, REEP1, COX7B, TSPAN5, PRKD3, DOK5, MSX1, HSDL2, LRRC17, ADGRE1, PAPSS2, ACAT2, MEN1, CA12, APLNR, CEACAM8, ETFB, HOXB2, POLR2L, SCD5,
ITGAE, DLD, PLAGL1, TAL1, LRIG1, RNASE3, CPE, CD36, SLC2A4RG, LY86, NPY1R, EEF1A2, HOXC6, SFRP1, ARNT2, PRKAR2B, CHI3L2, PRPF4, BNIP3, ASF1B, GIMAP4, TNS1, TIMM8B, PDZD8, TMSB15A,
RRAGA, SELENOW, MDFIC, ORC1, RFTN1, FTO, NIBAN1, GJA1, CAVIN2, GPA33, MS4A1, PTGER3, PAIP2B, AK4, FCGBP, OLFM1, SCGB1D2, DCAF10, ANXA3, LTF, MEIS1, BMX, ZMYM3, ADRA2A, ATP5PD,
LCP1, HOXB6, CPB1, STMN2, LTA4H, LIG1, CRIP1, MT1F, ARID4A, BTNL8, KCNJ16, IRX5, RPL36, PLEK, KLHL23, MTUS1, CYP26A1, SNRNP25, MYH10, LPAR1, BPI, OPHN1, COL3A1, LYVE1, RPS14P3,
DIRAS3, NPR3, TSPAN3, NQO2, NEIL3, ALDH6A1, ARMCX1, CPOX, HSBP1, STOML2, ADM, ABHD10, GFRA1, MARCKS, FNBP1, C7, SLC22A5, JAM2, SNX5, SLC22A4, CES1, ASPA, TMEM255A, CA9, PDZK1,
UBL4A, PCK1, ACE2, HOXA5, SNRPD2, MXI1, PSMD10, WASHC4, IMPDH2, ADGRL2, LAMP5, OAT, BIRC5, DKK1, MYCN, AHSP, PIN1, MLEC, MACIR, SCD, SCGB2A2, MAPT, ILK, KLK7, TMT1A

Decreased expression (249):
CHAC1, INHBA, HSPA1A, MAGEA3, TGFBI, SERPINF1, CCN2, S100A2, ASNS, AKR1C2, NEAT1, ROBO1, KRT14, CCL20, GPX2, RPS4Y1, KRT7, MAGEA12, S100P, SERPINA1, DSP, MMP12, CADM1, YBX3, PERP,
COPS7A, KRT17, TYMP, HSPA6, ARPP19, VEGFA, COL11A1, PTGS2, CYP1B1, SPON2, LPAR6, TRIM29, LAMC2, FXYD3, COL16A1, HSPH1, MMP10, LEF1, AKR1C1, ASS1, PCP4, EMP1, CALB1, SLC7A11, COMP,
SRD5A1, S100A11, KRT19, IL1RN, LCN2, IL7R, CXCL8, AEBP1, CDC45, LYN, CD9, MUC5B, S100A10, LAMB3, FGG, FBLN1, GARS1, JUNB, MMP7, TRIB2, PENK, PALLD, KYNU, GZMB, CYP24A1,
ATF3, TAX1BP3, STK26, CHIC2, RELB, FOSB, INPP4B, TES, PLEKHA5, CMAHP, SLC3A2, ATF4, SLC19A2, PLCB1, CST1, MAGEA1, GALNT3, SMAD7, CD55, COCH, TAGLN, PKP1, FKBP11, GREM1, CD14,
SERINC5, ZNF586, DNAJB2, SNAI2, KRT6A, CDKN1A, EYA2, CCNA2, COMT, GPNMB, PPP1R15A, HSPB1, ACAN, VPS4B, SH3BP4, TIPARP, KRT5, ENAH, KRT16, CEL, EGR1, MYO5A, ATP6V1C1, KRT15, STAP2,
GNLY, LGR5, STK10, NAGK, ELF3, KLF6, MBNL2, DGKA, PAGE4, PCDH9, MAD1L1, TGM2, PIR, DDIT3, SULF1, UPP1, NOTCH1, LIMK2, TARS1, KMT5B, CHKB, IFI6, SCN3A, C1R, PSAP,
ZNF331, NPTN, SRPK2, PRAME, CDK5RAP3, COL7A1, PARP12, SPINT1, MYO1F, N4BP1, RNF6, KDM5D, CTSK, RGS16, CYP27B1, SERPINB5, ITGAV, MMP11, CXCL2, AMDHD2, STK38, GBA1LP, KDM6B, PLD3, GPATCH2,
TP63, ARGLU1, KLF5, AKAP8, NEDD9, MFSD1, RALA, GPR87, ALDH1A1, SH3TC1, NXN, ABHD2, STEAP1, REG1A, MX1, ABCC1, GALNT1, PICALM, MSMB, MARS1, ZMYM2, CDH1, H2BC12, THBS2, ACP5,
NR4A2, XYLT1, DCN, TCIRG1, ZFC3H1, RAMP1, KRAS, SQLE, TMEM259, NR4A1, MED15, MMP19, IL1B, GCLC, CLEC7A, DENND1B, TPRA1, NCOA2, KDM5B, XPOT, THBS3, AK1, SIK1, TIGAR, LYST,
NAXD, PHLDA2, CBLB, RBM34, SLC33A1, AMIGO2, AKAP9, TUFT1, ATP2B1, HMGCS1, ZNF706, MAP9, TGIF1, SUN1, NADSYN1, TWF1, GZMA, GLOD4, SSX1, DHRS2, PLXNB2, SPINK1, CCNA1, PPP3CA

Gene list: CACNA2D2
calcium channel, voltage-dependent, alpha 2/delta subunit 2. Calcium channels mediate the entry of calcium ions into the cell upon membrane polarization. This gene encodes the alpha-2/delta subunit of the voltage-dependent calcium channel complex. The complex consists of the main channel-forming subunit alpha-1, and auxiliary subunits alpha-2/delta, beta, and gamma. The auxiliary subunits function in the assembly and membrane localization of the complex, and modulate calcium currents and channel activation/inactivation kinetics. The subunit encoded by this gene undergoes post-translational cleavage to yield the extracellular alpha2 peptide and a membrane-anchored delta polypeptide. This subunit is a receptor for the antiepileptic drug, gabapentin. Mutations in this gene are associated with early infantile epileptic encephalopathy. Single nucleotide polymorphisms in this gene are correlated with increased sensitivity to opioid drugs. Alternative splicing results in multiple transcript variants encoding different isoforms. [provided by RefSeq, Mar 2014] (NCBI Entrez Gene Database, 9254)
Link: https://ncbi.nlm.nih.gov/gene/9254
